Organism: Homo sapiens
Source: Enrichr library LINCS L1000 Chem Pert Consensus Sigs
Set type: genes differentially expressed after treatment with a drug or compound
Resource: https://maayanlab.cloud/sigcom-lincs/#/Download

Up-regulated or higher (248):
ABLIM1, ACO2, ACSM3, ACTA1, ACTC1, ACTN2, ADCY9, ADNP2, AGR2, ALG13, AMIGO2, AOC1, APLP2, APOBEC3G, ARMCX1, ASRGL1, ATF1, ATP1A2, ATP2A1, ATP2A2, ATXN1, ATXN7, AZGP1, BEX1, BIRC3,
BMP4, C7, CA2, CA3, CAMK2N1, CAPG, CCL20, CD69, CD84, CD93, CDC25B, CDC42EP3, CDH1, CFB, CHST15, CKM, CLDN10, COL1A2, COLEC11, COQ9, CPD, CRYBG1, CSRP3, CST1, CST3,
CSTA, CTSH, CTSL, CX3CR1, CXCL11, CYBA, DDX60, DEPTOR, DES, DLG5, DLK1, DNAJB14, DPYSL3, DTX4, DVL3, EEF1A2, EFHD1, EGR3, ENC1, ENPP2, EPHA3, ETS1, EXPH5, FBP1, FHOD3,
FLNC, FNDC3B, FXYD2, FXYD3, FYB1, GAD1, GASK1B, GATA6, GBP2, GIMAP4, GJA1, GMPR, GPR65, GPRC5B, GREB1, HCLS1, HERC5, HLA-C, HLA-F, HNMT, HNRNPH2, HPGD, HS3ST3A1, HSPB8, ID4,
IFITM1, IMPA2, IRF9, IRS1, ISG15, ISL1, ITM2A, JADE2, JUP, KAZN, KCNMB1, KCTD12, KDM3B, KLHL41, KLK10, KLK11, KLK2, KLK3, KLK8, KRAS, LAMP5, LCN2, LGALS3, LMNB1, LRRC17,
MACF1, MATN2, MB, MBP, MED1, MLPH, MMP7, MPPED2, MSMB, MTMR11, MUC5B, MYBPC1, MYH2, MYL1, MYL2, MYO1F, MYOF, MYOT, NAV2, NAV3, NDP, NDRG1, NES, NID2, NLRP3,
NPTX2, NR2F6, NRCAM, NRP1, NSMAF, NXT2, OGN, OGT, OLFML3, P2RX4, PAFAH1B1, PCCA, PDGFD, PDLIM3, PDLIM5, PDZK1, PDZK1IP1, PDZRN3, PEG3, PHACTR2, PLPP3, PPIB, PPP4R3A, PROM1, PSAT1,
PSMB8, PSMB9, PTGER2, PTN, PTPRE, QKI, RAB25, RAP2C, RASGRP1, RBBP8, RBP1, RCBTB2, RFK, RGCC, RGS5, RHOBTB3, RNASET2, RTN2, SAMSN1, SCD, SCGB2A1, SCNN1A, SERINC5, SERPINA1, SERPINB9,
SH3YL1, SLC3A1, SLN, SMPX, SOX9, SPINK1, SPINT1, SRC, STAR, STAT6, STC1, STK26, STON1, SULT1C2, SYNE2, TENT5A, TFF1, TFF3, THSD7A, TLE4, TLR4, TNIP1, TNNC1, TNNC2, TNNI1,
TNNI2, TNNT1, TNS3, TOX3, TPBG, TPM2, TPM3, TRIB2, TRIM22, TSC22D3, TSPAN8, TTC39A, TTN, TYROBP, UBE2A, USP3, VLDLR, VNN1, ZBTB18, ZBTB20, ZEB2, ZNF12, ZNF83

Down-regulated or lower (249):
ABCC5 ABCF3 ABHD5 ACP1 ADH1B ADK AKAP12 ALOX5 ANXA3 AQP3 ARAP2 ARL6IP5 ASPN ATP1B3 ATP5F1E ATP6V0E2 BMP2 BPI BUD23 C1R C1S CALD1 CAMP CBR3 CCL13
CCL18 CCN1 CCN2 CCN3 CCR10 CCT8 CD19 CD320 CD55 CD59 CDC20 CDH18 CDH19 CEACAM8 CFAP298 CHPT1 CKAP4 CLASRP CLDN1 CLEC3B CLIC4 CLMN CNTNAP1 COL9A3 COMP
CPNE1 CRIP2 CRK CTSK CXADR CXCL1 CXCL12 CXCL8 CYP1B1 CYP4F3 CYTL1 DEFA4 DIPK1A DNAJC6 EFEMP1 EIF3I EIF5 EIF5B ELK3 ELL2 ELOVL4 ENAH ERGIC2 ESD EXOSC4
FABP4 FABP5 FAM162A FAP FKBP11 FKBP14 FOXG1 FRZB GALNT2 GCAT GCLM GGH GLTP GNAS GNG12 GPRC5A GREM1 HBD HMOX1 HSP90AA1 HSPA1A HTATIP2 ICAM1 ID1 IFT25
INHBA INPP5F IRF4 ITGAE ITGBL1 JPT1 KDM5A KRT17 KRT7 L1CAM LAGE3 LIMCH1 LRRC23 LRRFIP1 LSM7 LTBP2 LTF LUM LYRM4 MAB21L2 MAFG MAGEA1 MAGEA12 MAGEA3 MAGEA6
MBOAT2 MCAM MCOLN1 MLF1 MMP8 MNAT1 MRPL42 MRPS16 MT1HL1 MYH10 MYO1B MZB1 NFIB NOP2 NPTX1 NRN1 NTM NUP85 OLFM1 OSBPL10 OSMR P2RX5 PALLD PARP2 PAX5
PCOLCE2 PERP PHF20 PIM2 PIP PIP5K1B PITPNM1 PLBD1 PLSCR3 PON3 POSTN POU2AF1 PPA1 PPBP PPOX PRKCD PRKCZ PROS1 PSMA7 PWP1 PXMP2 QDPR RAI14 RCN2 RDX
REXO2 RND3 RNFT2 ROBO1 RUVBL2 S100B SCAND1 SCGB1A1 SDC1 SEC62 SERPINE1 SERPINE2 SERPINI1 SFRP4 SFTPD SH3TC1 SHC1 SLC20A1 SLC6A15 SLPI SNRPF SOX11 SPATS2 SPHK1 SPOCK1
SPRR1A SPRR1B SRSF10 SS18L2 STOM STX1A SV2B TAC1 TAGLN TBCA TCF4 TCL1A TFG THBS1 TIMP3 TM4SF1 TM9SF2 TMEM131L TMEM158 TMEM223 TMEM45A TMEM50B TMT1A TNC TNFRSF12A
TOR3A TPPP3 TPST1 TRAPPC3 TSPAN13 TTR TUBA4A TUBB2B TUBB4B TXN TXNRD1 UAP1 UBE2S UBE3C UGDH UPK1B UROD USP1 WFS1 WIPI1 YME1L1 YWHAB ZNF281 ZYX

Set: SA-1459854
